# BRD-K36198571_-666_A375_6.0_h_10.0_um

Organism: Homo sapiens
Source: Harmonizome dataset LINCS L1000 CMAP Signatures of Differentially Expressed Genes for Small Molecules
Set type: small molecule perturbation
Association: gene-small molecule associations by differential expression of gene following small molecule perturbation
Measurement: gene expression by L1000 assay

Increased expression (92):
- PPP2R5E (protein phosphatase 2 regulatory subunit B'epsilon)
- NDRG1 (N-myc downstream regulated 1)
- TRIB3 (tribbles pseudokinase 3)
- SLC2A3 (solute carrier family 2 member 3)
- HLA-DQA1 (major histocompatibility complex, class II, DQ alpha 1)
- PDGFA (platelet derived growth factor subunit A)
- DIPK1A (divergent protein kinase domain 1A)
- S100P (S100 calcium binding protein P)
- DUSP1 (dual specificity phosphatase 1)
- DNAJB2 (DnaJ heat shock protein family (Hsp40) member B2)
- JAG1 (jagged canonical Notch ligand 1)
- JUN (Jun proto-oncogene, AP-1 transcription factor subunit)
- PMAIP1 (phorbol-12-myristate-13-acetate-induced protein 1)
- ATF3 (activating transcription factor 3)
- ADM (adrenomedullin)
- STX1A (syntaxin 1A)
- CA1 (carbonic anhydrase 1)
- HILPDA (hypoxia inducible lipid droplet associated)
- SPAG4 (sperm associated antigen 4)
- VEGFA (vascular endothelial growth factor A)
- SORBS2 (sorbin and SH3 domain containing 2)
- PDXK (pyridoxal kinase)
- EIF5A (eukaryotic translation initiation factor 5A)
- TMEM45A (transmembrane protein 45A)
- DDIT4 (DNA damage inducible transcript 4)
- BCAT1 (branched chain amino acid transaminase 1)
- FOLR1 (folate receptor alpha)
- SLC16A3 (solute carrier family 16 member 3)
- F3 (coagulation factor III, tissue factor)
- NR4A2 (nuclear receptor subfamily 4 group A member 2)
- TNIP1 (TNFAIP3 interacting protein 1)
- KDM3A (lysine demethylase 3A)
- RARRES2 (retinoic acid receptor responder 2)
- GLRX (glutaredoxin)
- ALDH1A2 (aldehyde dehydrogenase 1 family member A2)
- PFKFB3 (6-phosphofructo-2-kinase/fructose-2,6-biphosphatase 3)
- PGK1 (phosphoglycerate kinase 1)
- ANXA3 (annexin A3)
- SIK1 (salt inducible kinase 1)
- 1060P11.3
- BNIP3 (BCL2 interacting protein 3)
- PLOD2 (procollagen-lysine,2-oxoglutarate 5-dioxygenase 2)
- XBP1 (X-box binding protein 1)
- BTG2 (BTG anti-proliferation factor 2)
- MXI1 (MAX interactor 1, dimerization protein)
- MSLN (mesothelin)
- HBEGF (heparin binding EGF like growth factor)
- PRDX2 (peroxiredoxin 2)
- GDF15 (growth differentiation factor 15)
- SLC7A11 (solute carrier family 7 member 11)
- ARG2 (arginase 2)
- MYC (MYC proto-oncogene, bHLH transcription factor)
- HK2 (hexokinase 2)
- AOX1 (aldehyde oxidase 1)
- WARS1 (tryptophanyl-tRNA synthetase 1)
- CHAC1 (ChaC glutathione specific gamma-glutamylcyclotransferase 1)
- PFKP (phosphofructokinase, platelet)
- PTPRE (protein tyrosine phosphatase receptor type E)
- IGHM (immunoglobulin heavy constant mu)
- PGM1 (phosphoglucomutase 1)
- RNF167 (ring finger protein 167)
- LUM (lumican)
- BNIP3L (BCL2 interacting protein 3 like)
- ALDOC (aldolase, fructose-bisphosphate C)
- CHIC2 (cysteine rich hydrophobic domain 2)
- ASNS (asparagine synthetase (glutamine-hydrolyzing))
- IGFBP3 (insulin like growth factor binding protein 3)
- ACKR3 (atypical chemokine receptor 3)
- LARP6 (La ribonucleoprotein 6, translational regulator)
- HSPA13 (heat shock protein family A (Hsp70) member 13)
- AK4 (adenylate kinase 4)
- TGM2 (transglutaminase 2)
- BHLHE40 (basic helix-loop-helix family member e40)
- INAVA (innate immunity activator)
- ENO2 (enolase 2)
- GALNT12 (polypeptide N-acetylgalactosaminyltransferase 12)
- HERPUD1 (homocysteine inducible ER protein with ubiquitin like domain 1)
- PLAGL1 (PLAG1 like zinc finger 1)
- NXN (nucleoredoxin)
- TXNIP (thioredoxin interacting protein)
- MAFF (MAF bZIP transcription factor F)
- IGFBP2 (insulin like growth factor binding protein 2)
- DCN (decorin)
- CDKN1A (cyclin dependent kinase inhibitor 1A)
- STC2 (stanniocalcin 2)
- CTH (cystathionine gamma-lyase)
- TNFRSF10B (TNF receptor superfamily member 10b)
- VLDLR (very low density lipoprotein receptor)
- DDIT3 (DNA damage inducible transcript 3)
- CD55 (CD55 molecule (Cromer blood group))
- P4HA1 (prolyl 4-hydroxylase subunit alpha 1)
- CRLF1 (cytokine receptor like factor 1)

Decreased expression (36):
- ASPN (asporin)
- AURKA (aurora kinase A)
- BAMBI (BMP and activin membrane bound inhibitor)
- BEX1 (brain expressed X-linked 1)
- BEX3 (brain expressed X-linked 3)
- CA12 (carbonic anhydrase 12)
- CDKN3 (cyclin dependent kinase inhibitor 3)
- CEMIP2 (cell migration inducing hyaluronidase 2)
- CENPA (centromere protein A)
- EPS8 (EGFR pathway substrate 8, signaling adaptor)
- FXYD2 (FXYD domain containing ion transport regulator 2)
- HEY1 (hes related family bHLH transcription factor with YRPW motif 1)
- IGFBP4 (insulin like growth factor binding protein 4)
- KRT6B (keratin 6B)
- OLFML2B (olfactomedin like 2B)
- PBK (PDZ binding kinase)
- PLK1 (polo like kinase 1)
- PWP1 (PWP1 homolog, endonuclein)
- RRP8 (ribosomal RNA processing 8)
- RUNX3 (RUNX family transcription factor 3)
- S100A10 (S100 calcium binding protein A10)
- SCG2 (secretogranin II)
- SCGB2A2 (secretoglobin family 2A member 2)
- SELENOP (selenoprotein P)
- SPRR1A (small proline rich protein 1A)
- SPRR1B (small proline rich protein 1B)
- SPRR3 (small proline rich protein 3)
- SYT1 (synaptotagmin 1)
- THBD (thrombomodulin)
- TIPARP (TCDD inducible poly(ADP-ribose) polymerase)
- TNC (tenascin C)
- TOP2A (DNA topoisomerase II alpha)
- TPSAB1 (tryptase alpha/beta 1)
- TPSB2 (tryptase beta 2)
- TYRP1 (tyrosinase related protein 1)
- ZIC1 (Zic family zinc finger 1)
